Organism: Homo sapiens
Source: Harmonizome dataset LINCS L1000 CMAP CRISPR Knockout Consensus Signatures
Set type: gene perturbation
Association: gene-gene associations by differential expression of gene A following perturbation of gene B
Measurement: gene expression by L1000 assay

Increased expression (249):
TIMM22, PLA2G2A, AKR1B10, USP7, JMJD6, IFI27, ALDH1A2, LGALS3BP, GAPDH, BCHE, AMDHD2, MSX1, MAGEA3, MAGEA12, TGFBR3, CCL20, TM9SF3, PGAM1, SERPINB2, TENT5A, FKBP11, TFF1, S100A10, MYOF, POLG2,
GATA6, EPHB2, FMOD, SFN, MX2, NOTCH2NLA, SLC39A6, TMEM255A, PGF, SFRP1, OGN, TFF3, ACTG2, PTGER4, FHL1, DES, HLA-F, HLA-B, MXRA7, ADA, ISG15, MPPED2, RGS16, SELE, CHEK2,
MAGEA1, TXNIP, REG3A, COQ8A, SLC39A14, C1S, ACKR3, HSPB8, GREB1, IL6, PNISR, RPL10, OSR2, TUBB2A, MED1, COPA, DYNC1LI2, GSTA4, U2AF1, AKR1C3, STAT6, MX1, GZMB, CD40, TNFRSF10B,
KLF4, LY6D, PROCR, CD99, CDH1, IFI44L, PTP4A3, CES1, PITRM1, GSTP1, PSMB9, DROSHA, USP18, KRT6A, COL14A1, DNMBP, REV3L, GCLC, PMEL, CYP3A5, MAGEA4, CNN1, USP9X, RPS6KA3, GLA,
ODC1, PRSS23, AP1S2, IL1R2, STK10, IGF2R, BUD23, FCGBP, SERPINB3, TMEM14A, LGR5, PITPNB, DEFA5, IFI6, DHRS7, SYNM, TKTL1, DSP, ITM2A, BEX1, PSMB8, IFIT1, EDNRB, BTG2, ITGA7,
MITF, PFN2, ATP2B4, BDH2, SERPINB4, PRUNE2, CAV1, PPFIA1, MPDZ, ADCY7, AKAP12, OGT, NEAT1, SMC1A, AKR1C2, MATN2, EGR1, PDGFRL, HDAC1, EEF1A2, SRSF5, RSRC2, STXBP6, GSN, IFIT3,
TAC1, DDX17, LPP, LAMC1, LPCAT1, OASL, LUC7L3, TSPAN7, ZC3HAV1, TNXB, KLC1, TBX3, LOC730101, PHF11, SOX17, PPP1CC, NOVA1, IRF9, RSRP1, STC1, DRC9, CTTN, JAM3, ARF1, CFAP20,
XIC, CST3, GOLGA8A, SSX1, CRTAC1, NID1, C3, RPL29, IGF2BP3, GFPT2, MVP, NKG7, TGFBI, DPT, ENO2, AASS, RPL11, OFD1, RRAD, AMPH, PRDX1, CYP1A1, NOD2, ELOVL4, ZDHHC17,
COL21A1, EFR3A, BPTF, GRIA2, SMTN, COL4A5, FRYL, PARP12, BNC2, NARS1, CRYBG3, P2RY14, MRPS30, SOX4, FUT9, DMD, RELB, NDUFB8, RPL13, BTAF1, REG1A, ABCA6, COX6C, PLOD2, IRS2,
CASK, CDH2, SNX1, ZNF337, CDIPT, COL4A2, HLA-E, MEOX2, NNT, MUC4, ZRSR2, STIMATE, CDK2, HELZ, HERC6, APOBEC3A, SERPINB1, TJP2, IL33R, ISL1, GLT8D1, COL9A3, DIO2, KLRK1

Decreased expression (249):
S100A8 LTF DNMT3A MAP7 SLC1A1 BHLHE41 FST ARID4A TFRC SIRT3 CLC IPO13 S100A9 SDC1 KRT7 CA2 LIMCH1 MSMO1 TIMM9 CPA3 KRT23 PRKAR2B BGN CAMK2N1 RGCC
HBD INHBA GATM CAMP NEBL CEMIP HOPX LY75 NVL EVI2A HBB DHCR24 CHI3L1 ICA1 MICAL2 TPM4 LCN2 CD52 ANPEP HLA-DQA1 MMD PRPF4 LMO3 MARCKSL1 SSBP2
COL10A1 CLDN8 PRSS8 LBH PDGFC EPB41L4B SPINT1 CRIP2 THY1 VTCN1 EAF2 DEFA4 ANOS1 FSCN1 TMEM204 SLC39A8 PADI2 SLC15A2 CTSD TXNDC9 CSF3R LPAR1 LRRC15 TARP MNDA
GREM1 TMEM158 DCAF10 POLE3 ALOX5 KCNS3 ZNF274 FASN GAS1 HDHD3 LST1 PLK1 CXCL12 HTRA1 LXN FPR1 AQP3 NELL2 TBC1D9 HMGA1 CST6 CLIC5 BSPRY MRPS16 PPP2R3C
LAMP5 HOMER3 ANO10 H1-0 RPS4Y1 CIAO3 MPO TGFA MREG KRT17 FLRT3 KCNN4 TPSAB1 DACH1 SOSTDC1 GCHFR CLDN10 DPYSL2 TFCP2L1 DENND1B PHLDA1 MME ZFP36L1 RPS6KA2 ANXA1
BBOX1 FBP1 EIF1AY PECR SF3A2 SERPINI1 GALNT6 NTAQ1 AHSP CBX3 SOX9 MGLL GRB7 CLMN ERG SORL1 MGAM CYBRD1 GPRC5A GLOD4 POSTN ITGB6 PIP5K1B IDH2 CALB1
PPDPF CLEC7A ELANE CYB5A PRG2 NETO2 FGFR3 SHB LRP2 THEMIS2 SLC31A2 MRPL13 NR2F1 CTDSPL INHBB ST6GAL1 TCEA1 NNMT MSH2 CTSK AKR7A3 AREG PLAU PCSK1N RBM47
RNASE6 PLPP2 MFAP3L DEAF1 ALOX15B ZNF544 AZGP1 RNF128 CDH11 SLPI TMT1A LYZ IFRD2 SNX11 DEPTOR DNAJC12 CHN1 RAPSN BPI KDM5D LAMP3 SERP1 MSR1 PRKD3 RASGRP3
SLC22A4 ACTA2 ECT2 SLC5A6 B3GNT2 HMGCS1 STEAP3 RNF144A ZNF593 CDK14 RAPGEF5 FGFR4 C5AR1 EPX CMPK1 SPINT2 ZNF606 MALL CTNND1 TRPS1 SRGN CNN2 TACSTD2 DNAJA3 S100P
MANSC1 TEX30 KRT8 CEACAM6 SMAGP PSMD5 AK5 LTBP1 ADGRF5 PXDN CDC42EP3 CHMP6 TSPAN5 ALCAM SAC3D1 TMEM38B PLK2 GCA HINT1 P2RY13 ARL8B ARNT2 AZU1 SLC14A1

Gene list: UFSP2
UFM1-specific peptidase 2. Like ubiquitin (see MIM 191339), ubiquitin-fold modifier-1 (UFM1; MIM 610553) must be processed by a protease before it can conjugate with its target proteins. UFSP2 is a thiol protease that specifically processes the C terminus of UFM1 (Kang et al., 2007 [PubMed 17182609]).[supplied by OMIM, Oct 2009] (NCBI Entrez Gene Database, 55325)
Link: https://ncbi.nlm.nih.gov/gene/55325
